Organism: Homo sapiens
Source: Harmonizome dataset Carcinogenome Chemical Perturbation Carcinogenicity Signatures
Set type: small molecule perturbation
Association: gene-small molecule perturbation associations by differential expression of gene following small molecule perturbation
Measurement: gene expression by L1000 assay

Increased expression (24):
MYLK RPP38 E2F2 CARMIL1 CCL2 TBPL1 P4HTM HOXA10 NOSIP DYRK3 CYCS ADGRE5 MAMLD1 NOTCH1 PNKP MAPKAPK5 UBQLN2 STK10 CIAO3 DIPK1A PPP1R13B DCUN1D4 GSTZ1 MAP3K4

Decreased expression (16):
PCNA TARBP1 SLC7A5 ST6GALNAC2 TRIB3 DERA ITGB1BP1 COG2 FABP5 LDHD CDC20 RHEB MAPK13 TWF2 FGFR4 HOXB3

Set: CRCGN014_HEPG2_24H:B17
fd & c yellow no. 6 40.2 um perturbation at 24 h in HEPG2 (Carcinogenome)
